Organism: Homo sapiens
Source: Harmonizome dataset CM4AI KOLF21J CRISPRi Gene Perturbation Atlas
Set type: gene perturbation
Association: gene-gene perturbation associations by differential expression of gene A following perturbation of gene B
Measurement: gene expression by RNA-seq

Increased expression (257):
OR2A5, OR51A7, AKR1C2, TNNI1, SSTR1, DPEP2, PGBDF, CNTNAP4, OSGIN1, MYBPC3, AADACL3, TKTL1, IGFL3, OR51G2, ELAVL4, HBA2, NTRK1, XPNPEP2, LAPTM5, FAM90A26, LURAP1L, ASB15, AKR7L, ZSCAN5B, SERPINA10,
BMP8A, HNRNPA1L2, GYS2, KCNU1, RXRA, SLC10A6, STAP1, SETD5, SMCO3, WFDC13, GALP, CD3E, TMEM52B, HMX1, MYO16, PBOV1, RGL4, ABCG5, F7, TMEM217, LGI1, LUM, PNOC, CRYGN, TRPC5OS,
BMP3, ANKRD30B, PTTG2, OR1R1, HTD2, CCDC9B, STING1, NECTIN4, IRAG2, SAPCD1, LTB4R2, GPR33, DNAAF1, OR2T8, STX11, LOC112694756, DEPP1, CSNK2A2IP, DRC5, SPATA31H1, THSD8, PRR20G, DPEP2NB, H4C14, LHFPL7,
DIPK1C, KASH5, NSG2, TMPRSS6, IFIT1B, CXCL16, UROC1, PTP4A1, AMHR2, ANXA13, LIX1, HPR, PTGDR2, NKX2-4, CAPN14, COX7A1, LRIT3, SLC45A2, TRIM31, FCMR, XKR3, SPATA22, SELL, KHDC1L, OR2D2,
PP2D1, UTS2, CLDN22, PRR4, HDC, LOXL4, CMTM5, SYNGR4, S100A14, THTPA, C11orf97, TPPP3, ETNPPL, AQP8, CLRN1, POF1B, ZIM2, SLC6A20, HS3ST6, NPIPB15, ZNF366, ENDOU, QRFP, HUS1B, UBXN10,
ZNF703, ANKRD61, TBC1D10C, SEBOX, C2CD4B, WNT7B, ITGB7, SLCO2B1, TBX1, CWH43, CLEC18C, TEX19, ALDH3B2, MAMLD1, TH, CALHM1, APBB1IP, PKDREJ, AMN, SPINK9, NIPAL4, SLC6A13, CLEC4D, ITGAX, SCGB1A1,
NLRP5, C5AR2, SMPD3, OR52N2, EPX, RNF224, CIB3, FAIM2, PSORS1C1, GBX2, PDK4, POTEE, SLX1A, ADAM29, TSPAN16, SYTL4, MT1A, MAGEA12, GRAP2, PSMA8, KCNK18, ADRA1B, AGR3, OR14A16, SIDT1,
NTSR2, CHRM1, C5AR1, HLA-DPA1, FBXL6, COLGALT1, KAT6B, RAB38, PLEKHM1, AHRR, PRRC1, THBS3, CDK14, KEL, NAA15, IQCH, NR1D1, MED27, TXNRD3, ALX4, ARL4A, BCL2, WNK1, RRAS, APOL2,
CHKB, FAM174B, DNER, CCDC163, SERPINA5, HCK, CLUL1, GPR18, CCDC60, MICAL1, LRAT, RETREG2, EML5, SH3BGRL, NOL10, CELF1, NLRC5, RARB, KCNQ4, SCNN1D, CAPZA1, ZNF664-RFLNA, IRF4, HSF5, PLCH1,
C1QTNF7, B3GNT7, ZNF860, MTMR11, MUC16, SPATC1, RAMP1, PGM5, LRRD1, INPP5F, ANGPT2, PER1, RICTOR, EYA2, TCTN3, MRO, ZNF200, EDA2R, ITFG2, EBF1, ENDOV, RXYLT1, MAGI2, SF1, AASDH,
ACTR10, ZBBX, ZNF567, DBNDD2, ZNF844, PLCL1, SMARCA1

Decreased expression (117):
- PCDHGB6 (protocadherin gamma subfamily B, 6)
- ADCY2 (adenylate cyclase 2)
- CNBD2 (cyclic nucleotide binding domain containing 2)
- DNAH10 (dynein axonemal heavy chain 10)
- SLC34A2 (solute carrier family 34 member 2)
- SULT1A2 (sulfotransferase family 1A member 2)
- STOML1 (stomatin like 1)
- EMCN (endomucin)
- UNC5D (unc-5 netrin receptor D)
- SNAI2 (snail family transcriptional repressor 2)
- GP1BA (glycoprotein Ib platelet subunit alpha)
- TRPV3 (transient receptor potential cation channel subfamily V member 3)
- SAXO5 (stabilizer of axonemal microtubules 5)
- GUCY2F (guanylate cyclase 2F, retinal)
- POTEF (POTE ankyrin domain family member F)
- CRH (corticotropin releasing hormone)
- ADAM21 (ADAM metallopeptidase domain 21)
- CD19 (CD19 molecule)
- DPPA3 (developmental pluripotency associated 3)
- CD300A (CD300a molecule)
- ISLR2 (immunoglobulin superfamily containing leucine rich repeat 2)
- ALPK2 (alpha kinase 2)
- LRG1 (leucine rich alpha-2-glycoprotein 1)
- ASB12 (ankyrin repeat and SOCS box containing 12)
- PSD2 (pleckstrin and Sec7 domain containing 2)
- CCDC92 (coiled-coil domain containing 92)
- ARHGAP20 (Rho GTPase activating protein 20)
- CPA2 (carboxypeptidase A2)
- ICAM4 (intercellular adhesion molecule 4 (Landsteiner-Wiener blood group))
- IGSF22 (immunoglobulin superfamily member 22)
- BNC1 (basonuclin zinc finger protein 1)
- GABRR2 (gamma-aminobutyric acid type A receptor subunit rho2)
- SLC25A34 (solute carrier family 25 member 34)
- VEGFD (vascular endothelial growth factor D)
- IHO1 (interactor of HORMAD1 1)
- HLA-G (major histocompatibility complex, class I, G)
- CRYBB3 (crystallin beta B3)
- GRIN1 (glutamate ionotropic receptor NMDA type subunit 1)
- RAB36 (RAB36, member RAS oncogene family)
- DAGLB (diacylglycerol lipase beta)
- WWP2 (WW domain containing E3 ubiquitin protein ligase 2)
- APC2 (APC regulator of Wnt signaling pathway 2)
- CCDC184 (coiled-coil domain containing 184)
- FBXO4 (F-box protein 4)
- DAB2IP (DAB2 interacting protein)
- HNRNPH1 (heterogeneous nuclear ribonucleoprotein H1)
- WDR86 (WD repeat domain 86)
- NFKB2 (nuclear factor kappa B subunit 2)
- DENND4A (DENN domain containing 4A)
- ZNF655 (zinc finger protein 655)
- SLFN12 (schlafen family member 12)
- CACNB4 (calcium voltage-gated channel auxiliary subunit beta 4)
- SLC25A43 (solute carrier family 25 member 43)
- ANGPT4 (angiopoietin 4)
- TMEM187 (transmembrane protein 187)
- INHBE (inhibin subunit beta E)
- ANTXR2 (ANTXR cell adhesion molecule 2)
- IDO1 (indoleamine 2,3-dioxygenase 1)
- RPS6KA5 (ribosomal protein S6 kinase A5)
- CEPT1 (choline/ethanolamine phosphotransferase 1)
- HMGA1 (high mobility group AT-hook 1)
- CRLF1 (cytokine receptor like factor 1)
- ZNF470 (zinc finger protein 470)
- ATP5ME (ATP synthase membrane subunit e)
- CMAS (cytidine monophosphate N-acetylneuraminic acid synthetase)
- SYAP1 (synapse associated protein 1)
- CFAP36 (cilia and flagella associated protein 36)
- SH2D3A (SH2 domain containing 3A)
- SERPINE1 (serpin family E member 1)
- NXPH3 (neurexophilin 3)
- NMBR (neuromedin B receptor)
- SRXN1 (sulfiredoxin 1)
- ALPK1 (alpha kinase 1)
- IRF2BPL (interferon regulatory factor 2 binding protein like)
- ACSL3 (acyl-CoA synthetase long chain family member 3)
- TMEM51 (transmembrane protein 51)
- TCF4 (transcription factor 4)
- ECEL1 (endothelin converting enzyme like 1)
- DNAAF19 (dynein axonemal assembly factor 19)
- INSL6 (insulin like 6)
- RPL10 (ribosomal protein L10)
- LDHAL6A (lactate dehydrogenase A like 6A)
- SOX30 (SRY-box transcription factor 30)
- IQCN (IQ motif containing N)
- SLC4A11 (solute carrier family 4 member 11)
- POLE2 (DNA polymerase epsilon 2, accessory subunit)
- HEATR3 (HEAT repeat containing 3)
- PANK2 (pantothenate kinase 2)
- SLC25A33 (solute carrier family 25 member 33)
- FTSJ1 (FtsJ RNA 2'-O-methyltransferase 1)
- GDF11 (growth differentiation factor 11)
- H2AZ2 (H2A.Z variant histone 2)
- BCL9L (BCL9 like)
- DYNLT3 (dynein light chain Tctex-type 3)
- POLR1H (RNA polymerase I subunit H)
- SAE1 (SUMO1 activating enzyme subunit 1)
- PYGM (glycogen phosphorylase, muscle associated)
- HAPSTR1 (HUWE1 associated protein modifying stress responses)
- RASGEF1B (RasGEF domain family member 1B)
- HRK (harakiri, BCL2 interacting protein)
- TEDC1 (tubulin epsilon and delta complex 1)
- FZD6 (frizzled class receptor 6)
- KGD4 (alpha-ketoglutarate dehydrogenase subunit 4)
- DTNB (dystrobrevin beta)
- XYLT2 (xylosyltransferase 2)
- COL6A3 (collagen type VI alpha 3 chain)
- MDC1 (mediator of DNA damage checkpoint 1)
- IFNAR2 (interferon alpha and beta receptor subunit 2)
- H4C1 (H4 clustered histone 1)
- PGBD4 (piggyBac transposable element derived 4)
- PKD1L1 (polycystin 1 like 1, transient receptor potential channel interacting)
- PABPC4L (poly(A) binding protein cytoplasmic 4 like)
- MUC19 (mucin 19, oligomeric (gene/pseudogene))
- RAB3B (RAB3B, member RAS oncogene family)
- ATP8B4 (ATPase phospholipid transporting 8B4 (putative))
- HEXB (hexosaminidase subunit beta)
- CNIH3 (cornichon family AMPA receptor auxiliary protein 3)

Gene set: TIGD2
tigger transposable element derived 2 (NCBI Entrez Gene Database, 166815)
